# BRD-A89352139_2-(5-Phenyl-2H-[1,2,4]triazol-3-yl)-3a,4,7,7a-tetrahydro-isoindole-1,3-dione_PC3_6.0_h_10.0_um

Organism: Homo sapiens
Source: Harmonizome dataset LINCS L1000 CMAP Signatures of Differentially Expressed Genes for Small Molecules
Set type: small molecule perturbation
Association: gene-small molecule associations by differential expression of gene following small molecule perturbation
Measurement: gene expression by L1000 assay

Increased expression (21):
- IGKV4-1 (immunoglobulin kappa variable 4-1)
- 1060P11.3
- AREG (amphiregulin)
- TFAP2A (transcription factor AP-2 alpha)
- IGKV1-5 (immunoglobulin kappa variable 1-5)
- WFDC1 (WAP four-disulfide core domain 1)
- CHIC2 (cysteine rich hydrophobic domain 2)
- CXCL13 (C-X-C motif chemokine ligand 13)
- IGHM (immunoglobulin heavy constant mu)
- SESN1 (sestrin 1)
- VCAM1 (vascular cell adhesion molecule 1)
- MID1 (midline 1)
- PTN (pleiotrophin)
- SULF1 (sulfatase 1)
- TTC39A (tetratricopeptide repeat domain 39A)
- SFRP4 (secreted frizzled related protein 4)
- RARRES2 (retinoic acid receptor responder 2)
- IGFBP7 (insulin like growth factor binding protein 7)
- TXNIP (thioredoxin interacting protein)
- IFI6 (interferon alpha inducible protein 6)
- ARL4A (ARF like GTPase 4A)

Decreased expression (27):
- ADM (adrenomedullin)
- APLP2 (amyloid beta precursor like protein 2)
- AQP3 (aquaporin 3 (Gill blood group))
- CAB39 (calcium binding protein 39)
- CTSH (cathepsin H)
- CXCL8 (C-X-C motif chemokine ligand 8)
- EXOSC4 (exosome component 4)
- FLNA (filamin A)
- GANAB (glucosidase II alpha subunit)
- GPRC5A (G protein-coupled receptor class C group 5 member A)
- HACD2 (3-hydroxyacyl-CoA dehydratase 2)
- IGFBP2 (insulin like growth factor binding protein 2)
- KIF20A (kinesin family member 20A)
- LMO2 (LIM domain only 2)
- NDN (necdin, MAGE family member)
- NRN1 (neuritin 1)
- OAT (ornithine aminotransferase)
- PSPH (phosphoserine phosphatase)
- RAB4A (RAB4A, member RAS oncogene family)
- RAD23B (RAD23 nucleotide excision repair protein B)
- RCC1 (regulator of chromosome condensation 1)
- RNASE4 (ribonuclease A family member 4)
- SERPINB2 (serpin family B member 2)
- SFRP1 (secreted frizzled related protein 1)
- TMED9 (transmembrane p24 trafficking protein 9)
- TSPAN8 (tetraspanin 8)
- YME1L1 (YME1 like 1 ATPase)
